MGS114 Murine diaphragm age56d mdx v ctl PMID 14681298
Mus musculus, Enrichr library SysMyo Muscle Gene Sets

Study: PMID:14681298
Set type: genes differentially expressed in disease samples or models against controls
Resource: http://sys-myo.rhcloud.com/

Up-regulated or higher (226):
Abracl Acta2 Actc1 Actn1 Actr3 Adgre1 AF251705 AI607873 Akap8 Ampd3 Ankrd1 Anxa1 Anxa2 Anxa4 Apbb1ip Apoe Armcx2 Atp5if1 Basp1 BC037034 Bcl2a1a Bex1 Bgn Bmp1 C1qa
C1qb C1qc C1qtnf3 C3ar1 Capg Capn6 Casp3 Ccdc80 Ccl2 Ccl7 Ccn4 Ccnb2 Ccr2 Ccr5 Cd276 Cd52 Cd53 Cd68 Cdh15 Cdkn1a Cdkn1c Cfl1 Chd4 Chil3 Chrna1
Chrng Clcn5 Cnn3 Col15a1 Col1a2 Col3a1 Col5a2 Col6a2 Col6a3 Col8a1 Csf1r Csrp3 Cstb Ctps1 Ctsc Ctsh Ctsk Ctss Ctsz Cxcr4 Cyba Cyfip2 Dck Ddc Dhrs7
Dlk1 E2f8 Edem2 Emp1 Enah Evi2a Faap20 FAM105ASMOC2 Fap Fbn1 Fcgr1 Fcgr2b Fkbp10 Fstl1 Ftl1 Ftl1-ps1 Gal Gamt Gatm Rgs16 Gga2 Gm10123 Grb10 Grn Gusb
H2-Aa H2-Eb1 Hck Hdac6 Helb Hes6 Hif1a Hmox1 Hoxb7 Dap Id2 Ifi204 Ifit3 Igsf10 Il17ra Iqgap1 Isyna1 Itgb2 Jarid2 Kdelr3 Laptm5 LGALS3TGFBI Lgmn Lilrb4b Litaf
Lmna Lox Lrrfip1 Lrrn1 Lsp1 Lum Ly86 Lyz2 Maged1 Maged2 Man2b1 Matn2 Meox1 Mest Mfap2 Mfap4 Mfap5 Mmp12 Mmp14 Mmp3 Mgat2 Mpeg1 Mt2 Mybph Myf5
MYH3NPNT Myl4 Myl6b Myo5a MYOD1MCM3 Myog Nes Npc2 P2rx4 Pcdhac1 Pdk3 Pdlim3 Pdpn Peg3 Plac8 Plagl1 Plp2 Plp2rt Plxnb2 Postn Ppia Ppic Prdx4 Ptma Ptprc
Rab31 Ralgps1 Rassf5 Rb1 Rgs10 Rhoc Ric8a Rnf4 Rpl13a Rpl3 Rrad Runx1 S100a4 Sap30 Sat1 Serpina3n Serpinb6a Serpinf1 Sgpl1 Spp1 Slc11a1 Slfn4 Smc4 Socs3 Sox11
Sox4 Spg21 Syk Tceal9 Tead4 Timp1 Tmem176a Tmem176b Tmem37 Tmsb10 Tmsb10b Tnc Tnfrsf1b Tnnt2 Lcp1 Trim47 Tspo Tuba1a Tuba1c Tubb2a Tubb5 Tubb6 Tyrobp Ugcg Vcam1
Zfp568
